Organism: Homo sapiens
Source: Harmonizome dataset CM4AI KOLF21J CRISPRi Gene Perturbation Atlas
Set type: gene perturbation
Association: gene-gene perturbation associations by differential expression of gene A following perturbation of gene B
Measurement: gene expression by RNA-seq

Increased expression (279):
MS4A6E, ELSPBP1, LMO1, UCP1, KCNJ9, PAX6, GABRA6, FCRL5, GIMAP4, SLC23A3, SLC39A4, DEFB106B, PDZD9, UPB1, MITF, CCDC116, UPK3B, MYO7A, FGF21, PARP3, ZNF503, RAI2, CELF3, MAGEA3, PCDHB1,
ATXN7L2, ADGB, GMFG, LCN12, SPAG6, PMCH, NPB, PANO1, GRM6, MEIG1, CHTF8, AMIGO3, DBH, IRX5, SGMS2, SLC22A6, ITIH3, MYL5, UBA7, CELA1, PRSS36, LRRC63, HBZ, MUC6, ATOH1,
CORO6, ETV7, C2orf78, LDHC, STOML3, LOC114841035, SRGN, FOXN4, PDF, RSPH4A, APOBEC3H, TMPRSS6, IQCF3, ARMCX5-GPRASP2, OR9H1, C15orf62, HTR3E, ACER1, CXCL13, TYROBP, LITAFD, LOC124906010, LOC122526780, SMIM43, CFAP276,
STPG3, MEIOSIN, ODAPH, DNAAF8, PLAAT4, SAPCD1, SLC22A8, STAC3, LRRN4CL, C1orf162, CYP3A4, NR1I2, PTP4A1, ANXA10, SCN10A, ZBTB16, CFAP99, PCDHA3, LOC390937, OR2A25, BHLHA9, TPTE, MYH13, LTF, WDR93,
SOAT2, FOXD4L1, PABPC1L2B, RGS21, TACR2, S100G, EXOC3L4, C1QTNF1, PRRT4, HBA2, LANCL3, SPRN, KRTAP5-11, NANOGNB, CRHBP, EDN3, SMIM17, CEBPA, POF1B, NT5DC4, AQP8, NOBOX, KCNK3, FCN3, CD27,
KPNA7, KRT14, CLEC4A, GP1BA, VAX2, GAL3ST2, CTF1, ARR3, CLRN1, CLEC4G, MAMLD1, CCDC27, RRH, TEKT5, PPP1R14C, CHRNA1, P2RX1, SIRPG, MOS, VSTM1, S100Z, ANKRD53, COL9A2, TTC16, LY96,
MAP3K19, TBC1D10C, ERICH6B, WFDC1, SLC31A2, IL12A, CD177, PTPN7, IL10RA, SRD5A2, ERVV-2, TRAM1L1, SCN3A, LAMB3, EXD1, CD8B, POTEF, DUOXA1, SERPINB3, TGM7, FCER1G, NUTM2B, RGS8, CALY, NYX,
EPX, SHISA3, NXF2, PRR15L, C9orf50, PPP1R3A, ISX, SLC36A3, RNF222, FAS, REEP4, MAP6D1, MOB3C, SMTNL2, TMOD1, ANKRD31, PRSS12, CHPF2, MXRA5, PLEKHD1, PEX12, PRMT3, CD109, YEATS2, TRPV1,
SOX10, ANKRD36C, TNFRSF25, AMMECR1L, CPZ, TIGD3, BEST1, NECAB3, PSMA1, ATP6V1F, POLR3D, CDK11B, SUPT16H, CDK14, USP47, FGF16, ADGRE3, CNGA1, R3HCC1, XPO5, KDM4B, ZBTB34, CDHR2, TRIP12, DVL1,
ATP8A1, TIMM8B, C5orf15, STYXL2, AZGP1, ARNT, CCDC78, ATP6V1G2, TNFRSF13C, SPINK13, PTGDR, ANKDD1B, SLC35F2, IFITM3, LPCAT2, ALDH1A1, MAP1S, MCOLN2, UEVLD, FAM163B, ZNF264, RHBDL2, C11orf24, HS2ST1, FOXA3,
PLEKHA8, TSG101, STAT1, DUT, PAQR8, PRPF38A, MTMR1, CDS1, HRAS, DDX1, PSMD1, ITPR3, FHL3, MGAT3, TAF11, CD72, CTH, DSCAM, APBA2, AGO3, BCL7B, POLR3B, CKLF, PHTF1, FLRT1,
RIPOR2, ENPP5, DGAT2, TSPAN9

Decreased expression (121):
ITGAL, ADAMTSL2, HCLS1, SNPH, PLK5, SLC47A2, TNFSF9, SPON2, TMEM215, CCL25, SULT1C4, CXCL2, TRIM73, TUBB1, OTOA, MGAM, FCGR2A, GJA5, C22orf15, NBPF20, SLC26A7, LRRTM2, TIMM10, SAMD5, ACSS1,
CRHR2, FOXO6, UBL5, SLC60A1, SDHB, RAB33A, SEMA4D, SH3BGRL, DACT1, RAPGEF2, LAP3, ECT2L, CYGB, KAT2B, TMEM229B, ILDR1, GABRQ, KMO, KCNJ11, RGPD6, RASSF5, H4C11, COA1, MSRB3, DUSP12,
DPYSL4, TEAD4, PCYOX1L, COQ9, LYPLA1, CNST, VEGFC, ZNF536, NEK5, NALCN, FLT3LG, ANO9, SORCS2, PHETA1, CCDC22, SLC27A5, SEZ6L, ALDH1A3, RHBDL1, KLK1, CYP26A1, CEACAM19, SLC25A20, CEND1, PRC1,
SGCE, SCTR, HRH3, HHAT, GAPDH, PHYKPL, SNCG, SHMT1, PHYHD1, CDK2AP1, CLNS1A, RDH14, OTUD6B, DDX21, POGLUT3, ZNF267, CTSV, EMC6, FBLN1, SNX16, CHML, SLC30A3, CTHRC1, TADA3, STAT2,
CTNNBIP1, TCEAL9, CINP, NUDT11, FAM162B, RGL1, SNTG2, GEMIN2, FTSJ1, RBM7, RTL10, ZNF584, PARS2, ZFAND2B, SMARCD3, LNX1, TANGO2, PLEKHA4, NF2, TRIQK, LTO1

Gene list: MRPL52
mitochondrial ribosomal protein L52. Mammalian mitochondrial ribosomal proteins are encoded by nuclear genes and help in protein synthesis within the mitochondrion. Mitochondrial ribosomes (mitoribosomes) consist of a small 28S subunit and a large 39S subunit. They have an estimated 75% protein to rRNA composition compared to prokaryotic ribosomes, where this ratio is reversed. Another difference between mammalian mitoribosomes and prokaryotic ribosomes is that the latter contain a 5S rRNA. Among different species, the proteins comprising the mitoribosome differ greatly in sequence, and sometimes in biochemical properties, which prevents easy recognition by sequence homology. This gene encodes a 39S subunit protein which has no bacterial homolog. Multiple transcript variants encoding different protein isoforms were identified through sequence analysis. [provided by RefSeq, Jul 2008] (NCBI Entrez Gene Database, 122704)
